Organism: Mus musculus (genes given as human orthologs)
Source: Harmonizome dataset GEO Signatures of Differentially Expressed Genes for Gene Perturbations
Set type: gene perturbation
Association: gene-gene associations by differential expression of gene A following perturbation of gene B
Measurement: gene expression by microarray

Increased expression (192):
GABRQ CIRSR GNA13 CHORDC1 KLHL20 IGSF8 ASNS CIAO1 RABAC1 SEC22B TUBGCP2 RGS9BP LY6D PPME1 ZNF761 NTSR2 ATF5 SATL1 RBM11 GPX5 PROCR ALDH9A1 FAM228A FRZB SCNN1G
NDUFB8 GPR35 SLC7A3 OGFRL1 HIGD1B DBP ST6GALNAC4 SLFNL1 MAS1 RAB5B FBXO31 NIN MEI4 FABP2 CCNB1IP1 DIO1 SCGB3A2 EYA2 EXOC2 RFC1 CD200R1L HSPD1 SBNO1 GORASP1 NFKBID
REL VILL MED13 INTS8 HAUS5 TRNT1 UQCRC1 SNRK FGF10 SLC7A5 RAB44 DYNC1LI2 MMP10 SMOC1 BIVM ZC3H3 KLHL22 IQCF5 PKHD1 ADSS2 NSUN3 TRIB3 CUL1 INPP5E PANK2
MAGIX SUCNR1 DMAP1 ATP2A3 IL25 CEP120 POMGNT1 OOSP2 GLYR1 TEKT1 FAM20A PRRC2C AK3 EFNA2 FBXO33 B3GAT3 TMEM225 ACSM1 H4C12 OGN DHX29 USP7 IFT122 TBL1X SPACA7
SLC15A5 CAMSAP2 ICOS CHD1L TM2D3 CYP2C18 HP1BP3 ATXN7L3 NRIP1 CD8B TAB2 LAMB3 DACT1 EDN1 ISCA1 TRAPPC5 MARCHF9 NUDT21 ZYG11A CAMTA2 GSR FAM81B S100A3 RAVER1 AKAP8L
ATF3 PLPP4 CFH MFSD6L MYLK2 DDX3Y MTHFD2 CTLA4 STK31 NFATC2 CIART DYDC1 LEAP2 PTDSS2 ZMYM1 IRAG2 PCDHA12 TERF1 PAICS SERPINA7 ZCCHC9 ITIH2 P2RY2 NDUFB6 PSMA2
RDX TMEM216 MAPK4 TRIP4 SEMA4D SPTLC2 CHAC1 NAA16 CYP4A22 C3 BABAM2 ZYX BCL2L12 C1QBP HEXA KCNJ4 RNF126 NAALADL1 TMPRSS5 DENND6A ADCY5 NUCB2 KRTAP1-3 DDX56 FBN2
PCK2 GIT2 NHSL3 COL15A1 CALHM5 NANOG SSBP4 USF3 KLK4 TRUB2 ELFN2 CYFIP2 MTA2 FGF2 BNIPL KLK11 TMPO

Decreased expression (283):
IBSP, SUDS3, SLC35F3, PKP1, PTPN20, CCR1, NAA38, PEX7, MTSS2, PAPOLB, NOTCH3, SLC18A3, SNRPN, INTS4, FAM167B, ANKRD46, GPR17, POGLUT2, EXOSC7, TSEN54, GPR75, DOT1L, PNPLA5, KCNA5, CHST13,
COX15, ODF2, ANGPTL7, SLC22A14, CRYBG2, GSTA5, ABCA8, FTMT, ISX, TMEM45B, NEUROD6, STYX, SH2D1A, RIPPLY2, KCTD2, HSBP1L1, EPHA10, SUSD1, HDAC9, CDK1, EFR3A, CD163, CABP7, ZNF207, UBE2J1,
TFEC, ARL14, RSPO4, AHSG, NR0B1, CCNT1, ZNF560, POLR3E, SIKE1, GPR65, C1QL3, LPAR3, EPHX4, KRT20, RXFP1, HNRNPA2B1, LRRC38, TCF12, CSGALNACT2, CERKL, TNR, UBE2I, KLKB1, SOWAHA, MAP2K5,
LOC101928761, PSMA8, IGSF10, DMP1, DAO, WBP1, NMBR, TSSK4, NDUFA9, DMGDH, GJD4, USP9Y, LUZP2, POLR2C, TMPRSS11E, BNC2, RAD1, TRIML1, APPL2, DRC12, PNLIP, KIFC2, P2RY6, SLC22A25, SLC71A1,
SYNE3, CYP21A2, GPRC5D, FOXP3, SIGLEC10, PRDM9, TMEM102, SPZ1, MRPL44, LRSAM1, ALDH1A2, GTF3A, ZNF142, G6PC1, CAPN2, PPP1R1B, ATP1A4, LYZL4, TDP2, GSDMC, HPGDS, CSNK1E, MAGEA11, GPAT3, KRT28,
PPFIA1, TSR2, GARIN1B, ZDHHC11, PXMP4, CD177, CSNK1G3, PARK7, HADHB, KCNH7, PANK4, P2RX5, MAEL, TMPRSS11D, RABGGTB, HAAO, GLIPR1L2, CSN2, METTL23, ASB17, TXN2, DCST1, UPK1A, GCNT7, ME3,
DDIT4L, SLC30A8, SEC14L4, MTMR4, CNGB3, PARP16, RAPGEFL1, CTNNB1, PLEKHM3, EDN2, UBIAD1, CLCA1, PDCD11, IL18R1, OLIG2, CLPX, NEU3, CLDND2, SETD1A, UFD1, OVCA2, MOG, TTC8, PYGO2, SCX,
ACTR3, GOLT1A, ERCC3, CATSPERQ, FUT7, SPECC1L, XPO4, PARP12, PHGDH, VTN, RGR, IMPDH1, BICDL2, ECI1, CHRM3, CYP3A5, GINS3, AGAP2, BRD10, WNT3, ADH4, ADAM20, TRIM31, OCEL1, ZSCAN22,
SH2D6, PDZK1, BTG1, HOXA10, SEC13, GPR176, TMEM150B, CLDN5, USP26, TSSK6, WIPI1, CTXN3, HMGB4, FABP6, RFFL, CPLX4, LOC101929327, CEP128, TECRL, B4GALT5, KRTAP26-1, KRTAP15-1, GPR174, MMP12, ZNF420,
TRPC7, CCR4, VCL, SLC44A1, TFDP1, FMO1, HENMT1, SLC6A8, GOT2, SMIM5, NPAS4, ICA1L, UPB1, MEGF10, FBXO10, SIGLEC8, LYZL1, FAM114A2, PEAR1, KRTDAP, KRT78, POLRMT, TEX35, ACSL1, ERMP1,
LSM14B, PSMB6, MACC1, IL10RB, RPL11, CYP2C9, PAIP1, CNIH3, GK2, GABRA6, QRFPR, NPNT, SLC39A14, SLC24A1, CCDC182, ZNHIT2, ZMYND12, GPR108, BABAM1, SLC28A3, CAPN9, PIWIL1, TOX, SPINK4, URB2,
FCAMR, BAP1, CPT2, MAGEB16, HOXC8, RIBC2, PRSS21, TECTA

Set: PHGDH_KO_GDS2874_125_mouse_embryonic head tissue
Study: GDS2874
Link: http://www.ncbi.nlm.nih.gov/geo/query/acc.cgi?acc=GDS2874
